Gene list: Aldosterone-0.065 mg/kg in Saline-Rat-Kidney-1d
Species: Rattus norvegicus
Database: Enrichr library DrugMatrix
Set type: genes differentially expressed in rat or human cells and tissues after a compound
Resource: https://ntp.niehs.nih.gov/drugmatrix/

Up-regulated or higher (282):
Abca2, Acadm, Acp2, Acss2, Acy1, Afg3l2, Auh, Agpat1, Ahcy, Ak4, Akt1, Ankmy2, Ankrd13c, Anp32e, Anpep, Arf4, Arl6ip5, Arl8b, Atp5mc3, Atp6ap2, Atp6v0b, Atp6v1c1, Atrnl1, B3GNT1, Babam2,
Banf1, Bckdk, Bkgd, Bri3, Btbd2, Bzw1, Bzw2, C13h1orf115, C18h18orf32, C1qc, Cd74, Cdhr5, Cdk11bl1, Cela1, Cggbp1, Chd1l, Chkb, Chmp5, Cib1, Clk4, Cmpk1, Cndp1, Cnot10, Cnppd1, Cnpy3,
Cops4, Cpeb4, Cpt1a, Creld2, Cryab, Cstb, Ctbp1, Ctsf, Ctsh, Cul3, Cxcl12, Cxxc5, Dab2ip, Dcxr, Defb1, Dhrs11, Dio1, Dlat, Dnajb9, Dnpep, Dpp4, Dynll2, Echdc2, Ehd4, Eif4e,
Emc10, Epcam, Eps8, Ermp1, Esd, Espn, Etnk1, Fat1, Fbxl14, Fcf1, Fhl1, Fkbp5, Folh1, Folr1, Furin, G6pc1, Gabarap, Gal, Gamt, Get4, Gfm1, Gldc, Glmp, Glod5, Glul,
Golga7, Gp2, Gpat4, Gstt3, Haao, Hacl1, HIAT1, HIST1H4B, Hmgn1, Hmgn3, Hspa8, Ift38, Immt, Ints14, Itpr3, Ivns1abp, Kansl3, Kgd4, Khk, Kiaa1191, Kifc1, Pnp, Krt7, Lama1, Lamp1,
Laptm4b, Larp4b, LOC100125365, LOC103690178, LOC690109, Lrpap1, Lsm14a, Lyplal1, Marchf6, Med20, Mgat3, Mgat4b, Micos10, Mif, Minpp1, Mmp11, Mogs, Mpc1, Mpp1, Mrpl10, Mrpl16, Mrpl28, Mrps7, Msrb1, Myh9,
Nat8f3, Ndufb11, Nedd4l, Niban2, Nlgn2, Nr2f6, Nup155, Odc1, Osgin1, Pabir1, Pacc1, Pacsin2, Papss1, Pcca, Pccb, Pck1, Pfdn1, Phb2, Plbd2, Plcg1, Plpbp, Pmm2, Pnpla2, Popdc2, Ppfia4,
Ppp1cb, Ppp1r1b, Prelid1, Prkar2a, Prodh1, Prr14, Psmb7, Psmd11, Psmd2, Psmd9, Ptpn21, Pyroxd2, Rab29, Rab5if, Rbbp6, Rbbp7, Rdh16, Rere, Rfk, Rhoc, Rhot1, Rnf5, Rpl6, Rps15, Rps19,
RT1-DMb, Rtl8a, Scamp4, Sdcbp, Sdhd, Sephs2, Serp1, Sf3b2, Slc13a2, Slc17a5, Slc19a1, Slc22a2, Slc25a10, Slc25a25, Slc28a1, Slc30a9, Slc35b4, Slc37a4, Slc38a2, Slc38a3, Slc39a8, Slc3a1, Slc4a4, Slc6a8, Smagp,
Sms, Snw1, Snx3, Snx5, Sorbs1, Spp2, Sptbn1, Stard7, Stat3, Stk10, Stmp1, Sult1a1, Sypl1, Tbce, Tfam, Tff3, Tfrc, Timm10, Timm13, Tmem134, Tmem14c, Tmem252, Tmem256, Tmem39b, Tmem50b,
Tns1, Tomm22, Top1, Tor1aip1, Tpp1, Trak1, Trappc13, Tsc22d3, Tsen34, Tspan3, Tubb4b, Uap1l1, Uba2, Ubl3, Ubr4, Ugdh, UGT1A6, Umod, Use1, Uso1, Usp2, Usp5, Vdac2, Vegfa, Wbp2,
Wdfy1, Wdr83os, Wls, Wnk4, Wsb2, Xxylt1, Ywhah

Down-regulated or lower (318):
Aadat, Abhd17c, Acaa1b, Acaa2, Acp5, Acsl4, Acta2, Adamts1, Add3, Afg1l, Agxt2, Aif1, Akr1a1, Akr1b1, Alad, Alb, Aldh6a1, Amacr, Amfr, Anapc5, Ap2m1, Apcs, Apoe, Aqp7, Arid2,
Arl2bp, Armc10, Aspa, Atp5f1c, Atp5f1d, Atp5mc2, Atp5mf, Atp5pb, Atp5po, Atp6v0e2, Atp6v1f, Bckdhb, Bend5, Bsg, Btf3, C1h11orf58, C20h6orf136, Ca3, Calb1, Calm2, Calm3, Camk2n1, Canx, Cbr4, Cd63,
Cdc42, Cdc50a, Cdo1, Ces1c, Cfl1, Cidea, Clns1a, Clpx, Clta, Cltrn, Cmbl, Coa5, Copb2, Cops9, Copz1, Cotl1, Cox5a, Cox7a2l, Cox7b, Cpd, Crtap, Crym, Cryz, Csde1, Cth,
Ctsl, Cwc27, Cx3cl1, Cybc1, Cycs, Cyp4a8, Dao, Dcn, Ddc, Decr1, Degs1, Dmgdh, Dpp7, Dstn, Dynll1, Echdc1, Echs1, Eef1b2, Eef1g, Egf, Ehd1, Eif3h, Eln, Elovl1, Enpep,
Ephx1, Eri1, Erp29, Etf1, Ethe1, Exosc4, Fabp4, Fah, Fahd1, Fahd2a, Fasn, Fbln5, Fbp1, Fbxo9, Fech, Fh, Flna, Fmo1, Fuca1, Fundc1, Fxyd2, Gatm, Gclc, Glb1, Glyatl2,
Gnb1, Gpx3, Grhpr, Gsta2, Gsta3, Gstp1, Hao2, Hibadh, Hmga2, Hmgb1, Hrg, Hsbp1, Hsd11b2, Hspa5, Iah1, Ibsp, Id2, Idh3g, Ifrd1, Igsf11, Ilk, Inmt, Jtb, Kdelr2, Lactb2,
Lamp2, Lamtor1, Ldha, Ldhb, Lmbrd1, LOC100910973, LOC685548, Lrp2, Ltbp4, Lyz2, Mdh2, Mgmt, Mmp14, Mpst, Mrfap1, Mrpl15, Mrpl17, Mrpl18, Mrpl27, Mrpl42, Mrps16, Mtarc2, Ncbp1, Ndfip1, Ndrg1,
Ndufa3, Ndufaf8, Ndufb10, Ndufb5, Ndufb7, Ndufb8, Ndufs2, Ndufv2, Nedd8, Net1, Nid2, Ninj1, Nit1, Nit2, Nme1, Nme2, Nme3, Nop58, Npm1, Nr1h4, Nrep, Nsa2, Nudt16l1, Nudt4, Palm2akap2,
Pcbp1, Pdzk1ip1, Pecr, Pfdn5, Pgap6, Pgcka1, Pgrmc1, Pklr, Plaat3, Plpp3, Pnrc1, Polr2i, Ppp1cc, Ppp3ca, Prdx1, Prdx2, Prkd3, Prlr, Prodh2, Prph, Psat1, Psma2, Psma4, Psma6, Psmb3,
Psmb4, Psmc1, Psmd6, Psme1, Psph, Pth2r, PTHR1, Pts, Rack1, Ran, Ren, RGD1561181, RGD1564906, RGD1565157, Rheb, Rida, Rnls, Rpl10a, Rpl12, Rpl21, Rpl23, Rpl29, Rpl32, Rpl35a, Rpl39,
Rps10, Rps11, Rps17, Rps20, Rps3a, Rps5, Rps6, Rpsa, Rraga, RT1-Da, S100a4, Scnm1, Sdc2, Sert1, Slc16a1, Slc22a1, Slc22a12, Slc22a18, Slc25a3, Slc25a30, Slc29a3, Slc3a2, Slc7a7, Slc7a9, Smad5,
Snrpb, Snrpel1, Sod1, Sparc, Stmn1, Sub1, Suclg1, Sult1c2a, Swi5, Tacr1, Tagln, Tbca, Tcea3, Tcp1, Tgm2, Thada, Timm23, Tle5, Tmbim6, Tmem205, Tmem222, Tmem50a, Tpt1, Trap1, Trappc2l,
Trappc6a, Trir, Tsc22d1, Tuba1b, Txnip, Ucp1, Upb1, Uqcrc2, Uqcrh, Vim, Vkorc1, Vps29, Washc3, Xpo7, Xylb, Ybx1, Zfp36, Zfp36l1
